Organism: Homo sapiens
Source: Enrichr library RNAseq Automatic GEO Signatures Human
Set type: genes differentially expressed between conditions of a GEO RNA-seq study

Up-regulated or higher (250):
ABCA2, ABCB6, ABCC11, ABCC3, AC002398.9, ACADVL, ACSF2, ADAM15, ADGRL1, AKNA, AKR1C2, AL513122.1, ALCAM, ALDOA, ALS2CL, AP2B1, APLP1, AREG, ARHGAP30, ARHGEF2, ASAP3, ASMTL, ASS1, ATG16L2, B4GALNT1,
BASP1, BAZ2A, BCAM, BCORL1, BLVRB, BNIP3, BRWD3, CACNB3, CANT1, CAPZB, CD99, CDC20, CDH10, CDKN1A, CECR2, CERCAM, CLGN, CLSTN3, CMBL, COX6C, CPE, CRABP2, CRLF1, CTAG1B, CYB5R3,
CYP1B1, CYP4F22, DACH1, DBNDD1, DDIT4, DHCR24, DHRS2, DLG4, DNAJC10, DUSP2, DUSP4, DUSP5, ECI2, EEF1A2, EFNA3, EGFL7, EHF, EML2, ENTPD2, EPHA1, ETNK2, FAH, FASN, FGFR3, FGFR4,
FITM2, FKBP10, FKBP9, FN1, FSCN1, FTH1, G6PD, GADD45A, GDF15, GFPT1, GH1, GHR, GLO1, GM2A, GNB4, GOLM1, GOT1, GPR160, GRAMD1A, GRK3, GYG1, HLA-A, HLA-C, HPGD, HSP90B1,
HSPA5, HSPB1, ID2, ID3, IDH2, IGFBP3, IL20, ISOC1, ITM2A, ITPR3, KCNMA1, KDM6B, KIAA0040, KIF12, KLF13, KNDC1, KREMEN2, LAMB2, LAMC1, LDHD, LGALS1, LMF2, LMNA, LTBP4, MAN2B1,
MAP1B, MAP7D1, MARK1, MARK4, MCCC2, MGLL, MGP, MITF, MMP17, MORC4, MPP2, MTSS2, MUC5B, MYADM, MYH14, NBL1, NDRG1, NECAB3, NECTIN2, NHERF2, NOTCH3, NPR3, NQO1, NR4A1, NSMF,
NUCB2, NUMBL, NXPH3, NXPH4, OSGIN1, P2RX2, P4HB, PALM, PCK2, PDE9A, PDIA3, PDIA4, PDZD4, PER1, PFKP, PGM1, PHLDB2, PIR, PLCH1, PLS3, PPP2R2A, PRKAR2B, PRR11, PRRG1, PTGER4,
PTGES, PTTG1, PYCR1, QPRT, RAB3D, RABAC1, RAP1GAP, RASA4, RCN1, RIMS3, RNF114, RPL18A, RPL36A, RPL4, RPL8, RPLP0, RPLP2, RPS2P5, S1PR5, SAPCD2, SAT1, SCD, SDC2, SEC24D, SEMA6B,
SEPTIN3, SFXN3, SHMT2, SLC12A7, SLC16A7, SLC29A1, SLC29A4, SLC75A1, SLC7A5, SMTN, SNCG, SND1, SNED1, SPDEF, SPRY4, SREBF2, ST3GAL5, ST6GALNAC6, STC1, SULT1A1, SUN2, SYNGAP1, TBC1D16, TCEA3, TFF1,
THRSP, TKT, TMEM132A, TMEM40, TNIK, TNK2, TNNT1, TRAF3IP2, TRAP1, TRIM16, TRIM16L, TSKU, TSPO, TUBA4A, TUBB6, TXNIP, TXNRD1, TYRO3, UBL3, UNC5B, VARS1, VAT1, VCX3A, WDR72, ZNF827

Down-regulated or lower (250):
FIGN, MYL6, GLA, FRMD3, SMAD3, STAG1, NSMAF, SH3BGRL, ANXA3, CDK6, PZP2P, MAVS, LRP1B, MCL1, ADCY1, GPC6, ARHGAP36, OLFML3, HYI, CAV1, ITGB8, PTPRK, KLK11, NAV2, AMD1,
CCNE2, DKK1, CLEC3A, IFITM3, SYTL2, COL12A1, LANCL2, CLDN9, TRMT6, EVL, RND3, CFB, CGGBP1, MYOF, TPM1, SULF1, RAB30, WASHC2A, NECAB1, GALC, AMOTL2, MAT1A, RASGRP1, PDZK1, CDH18,
ZHX2, TET2, HILPDA, TMEM164, FAM107B, SYBU, MAN1A1, MECOM, IL13RA1, TGIF2, MAP3K1, RBBP8, BCLAF1, DYRK1B, TRIQK, KRT80, ASB9, POLR1G, TRIP6, KIF13A, SGMS1, PMP22, ARSJ, NOP56, IL1R1,
FEN1, SLC25A24, SAMD15, SYTL5, HMCN1, TMSB4X, ZBTB40, FOXO3, PPT1, TMED8, MT-ND3, MACC1, AGR2, UGT2B15, HIF1A, SRSF6, NMD3, DPYD, NRP1, TUBA1A, ATP2B1, LTBP1, CAPN8, KLHL4, ZBTB38,
MICB, STOX1, LGALS3, NPY1R, KLK10, FGD3, WWP1, A2M, PLCB1, TMX4, ANTXR1, ZNG1E, UHRF1, SUSD3, NPY5R, SIGLEC15, ATF5, PIK3R1, PKIA, CLCA2, DCDC2, GASK1B, HMGB2, BCL2L1, PRSS23,
ABCC2, FUT8, SLC16A1, RAB31, TPM4, MCM4, DDX5, KLF5, VAV3, NMI, H2BC21, ZNF252P, INPP4B, MYCL, SLITRK6, MT-ND1, C1QTNF6, BTBD6, TAX1BP3, NUDT4, ZBTB1, CALM2, CAPN13, HENMT1, NAALADL2,
TATDN2P3, GULP1, ARHGEF38, CALCR, SRSF5, FAM111B, ATP1B1, SCIN, PERP, DPY19L1, PGCKA1, PAPSS2, ALG8, ADI1, RHOBTB3, SPATS2L, BMI1, IRS1, UGDH, ADCY5, OAS3, SLC6A14, EPHA4, CTBP2, SGCG,
FUNDC2, ZKSCAN8, SLC7A2, CACNG4, ADAMTS19, APBB2, PTPRG, IGSF1, EPC2, ARL4A, BCAS3, FBXL3, CCN5, GPRC5A, ZFP36L1, MYO1B, MSMB, PTPRA, ZCCHC3, CISD2, H2AC6, SERPINA3, SGK1, TCEAL4, NEDD9,
ABHD2, SLFN5, AHR, PDPR, ELOVL2, SLIT1, C1orf21, SLC24A3, EPHA3, EDRF1, CLU, PARP10, SFXN2, ZNF367, CD47, NBN, LGALS3BP, RUNX1, GBP2, WWOX, UBTF, SOX2, FAXDC2, MCM6, B4GALNT3,
TBC1D9, ARMCX1, MAP4K3, AGR3, FHL1, PCNA, NBPF1, KCNJ8, ECE1, STC2, BMPER, BAG3, FXYD3, CYP2T1P, ABAT, JAK1, DOCK10, SPTSSB, AC240274.1, ATP8B2, PLEKHS1, EML5, STK35, TMEM64, CDSN

Gene list: Naf-1 Interfering Distribution Ensuing GSE66158 1
Study: GSE66158
